Gene list: Genes Associated With Decreased H3K27ac Signals In HD Patients Vs Control PMID30811995
Species: Mus musculus
Database: Enrichr library HDSigDB Mouse 2021
Study: PMID:30811995
Set type: gene signatures collected for Huntington's disease research
Resource: https://www.hdinhd.org/

Genes (50):
Arrdc3, Bace1, Bcl11b, Bmi1, Cdk6, Clic3, Cntn2, Cpb2, Dmrt2, Dtnb, Efnb2, Fbxo7, Glcci1, Gng7, Grin2a, Hivep2, Hnrnpa3, Klhl6, Lin54, Lpxn, Lrig2, Lrrtm3, Metrn, Nim1k, Nlgn1,
Nr4a3, Nudcd2, Ocstamp, Otud7a, Pcnx4, Pou3f3, Prox1, Prrc2c, Ptma, Ptp4a1, Rap2a, Rps9, Shf, Slc16a7, Smyd2, Sox11, Stmn4, Tab1, Tmpo, Tnfrsf21, Txnl4a, Ubb, Ubc, Ywhag, Zbtb10
